Organism: Homo sapiens
Source: CM4AI KOLF21J CRISPRi Gene Perturbation Atlas, Harmonizome

Up-regulated genes (208):
SLIT3 OTUB2 KY SLA2 SPINK13 KRTAP5-9 SERINC5 PEAK3 PENK PLPP2 MTHFR GREM2 IL23R CLEC4C LYZL6 HMGCLL1 PRPH ADAMTSL5 AVP P2RY1 B3GALT5 ALPG ADAM20 RASGRF1 AMER3
DISP2 MS4A12 GALR2 ZC3H12D C1QTNF8 PSKH2 SLC6A20 CBLN3 OR14J1 ERAS OASL OPN5 DBX1 TPSG1 HNRNPCL1 KCNK17 OR14A2 ARL5C CXADR IFNL3 SLC22A23 ADGRA1 CCDC9B TEX13B SLCO2B1
RSAD2 FABP12 RASSF9 ICAM2 SYPL1 MYBPHL ANKRD20A1 FGF6 PRG4 LYRM7 GSR CLEC17A PLPP4 ABCA12 MACROD2 IL27 CPA5 ROMO1 CD177 TRAF3IP3 HS3ST6 EFEMP2 C6 TAF4 TNR
APOBEC3D OR56A1 ARHGAP12 UBQLNL HBM STIM1 TYROBP IMPG1 ARHGEF38 HTR3C ARID1A NUDT19 TMIGD1 SP5 PSCA CACNG1 SLC7A1 NXPE2 KRTAP2-3 BRDT FIRRM PDYN SALL4 EPB42 CFI
SMPD3 GJA5 MIOX RAB44 ANP32A RGS11 LRRC31 OR5A1 ADCY9 GABRA6 TBPL2 SIAH2 STK38L RAC3 SEMA4B ZNF692 BLNK GOLGA6B FAM167A PLAC9 DNAJC5B GREB1L SLC30A10 KCNK18 CMTM2
TSGA13 TGM5 TMPRSS12 MECOM KLHL35 NCOR2 CALML5 GOLIM4 ANKS4B STX11 NT5DC4 TFAP2A SCG2 BTG4 HAP1 ERMN ACKR4 GPC5 SLC4A8 CXCL2 SEPTIN12 MYH13 TMEM184A H2BW2 SYMPK
SCRT2 POF1B LY6S PMEPA1 SHMT2 RFX6 ITGA11 GAL3ST2 ZAP70 TRPV5 PHTF2 TEKTL1 NDST4 TSC22D4 APAF1 HAVCR1 ANKRD33 CTRC TMTC1 GARIN1A TENM1 ASB5 PIWIL3 UBAP2 PLA2G4E
TBC1D3D TDO2 HOPX FAM167B IQCN TPP2 SOX9 EBI3 ZIM2 CORO7 SHOX NPIPB9 MYRFL ALOX5AP TSPAN6 HLX NLRP8 TP53BP2 OR11H4 TSPAN16 VIT ITGBL1 MSLN UTS2R C1QL4
GALNTL5 ESPNL LRRC43 POU2AF2 HSPA1L TAAR1 C19orf67 GABRB1

Silenced gene: ZNF329
